Gene set: LJP006 MDAMB231 3H-torin-1-10
Species: Homo sapiens
Database: Enrichr library LINCS L1000 Chem Pert
Set type: genes differentially expressed after treatment with a drug or compound
Resource: https://clue.io/

Up-regulated or higher (86):
ABL1 ADAM12 AHNAK2 AMIGO2 ARL4C BHLHE40 C14orf132 CBLB CCNG2 CD200 CD55 CDKN1A CEBPB CEBPD CEP15 COL15A1 CSNK1E CXCL12 DDIT4 DDX21 DOK5 DSE DUSP5 ENPP2 ERBB4
EVI2A FGFR2 FOXO3 GADD45B GAS1 GPR183 HBP1 HLA-DQA1 HMOX1 HNRNPDL INSIG1 IRS1 KDM3A KLHL24 LDLR MAGEA6 MAN2A1 MFAP5 MLPH MT1F MT1G MT1H MT1HL1 MT1X MYOF
MYRF NAV2 NEAT1 NFIL3 NOTCH2NLA NPC1 NR3C1 NR4A2 NR4A3 PLIN2 PRKAG2 PRUNE2 PTGIS RALGDS RGS1 RGS16 SCGB1D2 SCGB2A1 SDC4 SFRP1 SIK1 SLC2A3 SRPX STX1A TFPI2
TGFBR3 TGIF1 THBS2 TOB1 TPBG TSC22D3 VEGFA WSB1 XIST ZFP36 ZNF331

Down-regulated or lower (48):
- ADRB2 (adrenoceptor beta 2)
- ALDH1A3 (aldehyde dehydrogenase 1 family member A3)
- AMACR (alpha-methylacyl-CoA racemase)
- ATP1B1 (ATPase Na+/K+ transporting subunit beta 1)
- BMP4 (bone morphogenetic protein 4)
- CA1 (carbonic anhydrase 1)
- CBR3 (carbonyl reductase 3)
- CCND1 (cyclin D1)
- CDC25A (cell division cycle 25A)
- CDK5R1 (cyclin dependent kinase 5 regulatory subunit 1)
- CEACAM6 (CEA cell adhesion molecule 6)
- CSRP2 (cysteine and glycine rich protein 2)
- CXCL1 (C-X-C motif chemokine ligand 1)
- DDX3Y (DEAD-box helicase 3 Y-linked)
- DEGS1 (delta 4-desaturase, sphingolipid 1)
- DKK1 (dickkopf Wnt signaling pathway inhibitor 1)
- DUSP6 (dual specificity phosphatase 6)
- EHF (ETS homologous factor)
- EIF1AY (eukaryotic translation initiation factor 1A Y-linked)
- FASTKD5 (FASTK mitochondrial RNA regulator 5)
- FOLR1 (folate receptor alpha)
- FOSL1 (FOS like 1, AP-1 transcription factor subunit)
- GAL (galanin and GMAP prepropeptide)
- H1-2 (H1.2 linker histone, cluster member)
- HP (haptoglobin)
- IFITM2 (interferon induced transmembrane protein 2)
- KDM5D (lysine demethylase 5D)
- KHDRBS3 (KH RNA binding domain containing, signal transduction associated 3)
- LCN2 (lipocalin 2)
- LMO2 (LIM domain only 2)
- LPL (lipoprotein lipase)
- LTF (lactotransferrin)
- MMP8 (matrix metallopeptidase 8)
- NELL2 (neural EGFL like 2)
- NES (nestin)
- NKX3-1 (NK3 homeobox 1)
- NR2F1 (nuclear receptor subfamily 2 group F member 1)
- NT5DC2 (5'-nucleotidase domain containing 2)
- OLFM4 (olfactomedin 4)
- PHLDA2 (pleckstrin homology like domain family A member 2)
- PI3 (peptidase inhibitor 3)
- PRKAR2B (protein kinase cAMP-dependent type II regulatory subunit beta)
- RPS4Y1 (ribosomal protein S4 Y-linked 1)
- S100A8 (S100 calcium binding protein A8)
- S100A9 (S100 calcium binding protein A9)
- SORL1 (sortilin related receptor 1)
- TIMP3 (TIMP metallopeptidase inhibitor 3)
- ZBTB18 (zinc finger and BTB domain containing 18)
